Organism: Homo sapiens
Source: Enrichr library LINCS L1000 Chem Pert Consensus Sigs
Set type: genes differentially expressed after treatment with a drug or compound
Resource: https://maayanlab.cloud/sigcom-lincs/#/Download

Up-regulated or higher (242):
ABCG2, ABHD3, AGT, AHCTF1, AKAP8L, AKR1B10, AKR1C1, AKR1C2, ALDH8A1, ANGPT2, ANKRD10, ANKRD12, APOC1, APPBP2, AQP3, ARC, ARL4A, ASNS, ASRGL1, ATF4, AVIL, BAG3, BAMBI, BCHE, BRD2,
BRINP3, BSG, C1QA, C1QB, CA2, CACYBP, CALHM2, CBR3, CD14, CDC25A, CDK5R1, CDKN2AIP, CDO1, CEMIP2, CHAC1, CHI3L1, CHI3L2, CHORDC1, CITED2, CKS2, CLDN10, CLU, CNOT4, COL2A1, CP,
CPE, CRABP1, CSNK2A2, CSRP2, CTH, CX3CR1, CXCL13, DCX, DDIT3, DDIT4, DDX3X, DEFB1, DENND1B, DLX2, DNAJA1, DNAJB1, DNAJB4, DNAJB6, DNAJB9, DNAJC12, DNAJC2, DNAJC6, DNTTIP2, EDN3, EEF1A2,
EFHD1, EIF4A3, EIF5, ELANE, EPHX1, EZH2, FABP7, FAM53C, FASTKD5, FKBP11, FOS, G6PD, GADD45A, GADD45B, GATA2, GCLM, GLA, GMFG, GPM6B, HAUS3, HBD, HERPUD1, HIC2, HMOX1, HP,
HSP90AA1, HSP90AB1, HSPA1A, HSPA2, HSPA4L, HSPA5, HSPA6, HSPA8, HSPB8, HSPD1, HSPE1, HSPH1, HTATIP2, IER2, IER5, IFRD1, IGFBP1, INHBE, IRF8, JMJD6, JUNB, KCMF1, KCTD5, KDM2A, KLF10,
KLHDC10, KLHL21, KMT5B, KPNA2, LARP4, LEF1, LMO2, LRIF1, LYPD3, MAFB, MAOB, ME1, MED13, MICB, MKNK2, MMP7, MRPL18, MS4A4A, MS4A6A, MSX1, MUC5B, NAA16, NELL2, NES, NHERF1,
NID1, NKX3-1, NOSIP, NPIPA1, NPL, NPTX2, NRCAM, NXF1, NXT2, ODC1, OSER1, PABPC3, PAPOLA, PEG3, PELI1, PIR, PLK2, PLPPR1, PMAIP1, POLG2, PPM1D, PPP1R15A, PRDX1, PROM1, PSAT1,
PSPC1, PTP4A2, RAE1, RBBP6, RBP1, RGS2, RHCG, RMND5A, RNASET2, RSRP1, RUNX3, S100P, SAP18, SCGB2A1, SCGB2A2, SDC3, SERPINA3, SERPIND1, SERPINF1, SERPING1, SERPINH1, SFPQ, SHROOM2, SLC1A3, SLC30A1,
SLC3A2, SLC7A11, SLC7A5, SLF2, SMIM7, SPARCL1, STC2, STIP1, SULT1A1, TBPL1, TCP1, TDO2, TENT5A, TENT5C, TGFB1, TMEM255A, TMSB15A, TPST2, TRIB2, TRIB3, TRIM28, TSPAN13, TSPAN7, TUBB2A, TUBD1,
TXNL4B, TXNRD1, UBB, UBE2S, UFD1, UGDH, UGT2B4, USP7, VAMP8, VSIG4, XBP1, YES1, ZBTB11, ZC3HAV1, ZKSCAN1, ZNF394, ZNF473

Down-regulated or lower (243):
LPAR6 NPY TJP2 HMGA2 NKX2-1 ITGA3 CHMP6 CTSH RNF128 SOX4 TRIM22 DKK3 CBLB CCL2 CTSE ARID5B G0S2 AURKB MRPL15 ADGRG6 UBE2E3 COL16A1 ENPP4 PFKFB3 IRS1
CLIC5 SLC2A6 NAV2 PFKP AP1G2 LUM PNMA2 LAMB3 SLC39A8 EIF1AY CDCA4 TYRP1 IL1RN QDPR SPRY1 SPARC MET CAVIN2 KLHL9 NTM GREM1 TIMM9 BDH2 IFIT5 PLAU
DCK TACSTD2 MX1 MX2 DUSP4 SFRP1 PLPP2 CEBPD NFIL3 APOLD1 EEF1E1 TMEM43 TNIP1 TNFSF4 SVIL NPTX1 SCNN1A AUTS2 NEBL ECD EXOSC7 DRAM1 ADIPOQ BIRC3 AREG
GTPBP8 MSL1 CFD CALB1 NUP85 RPS4Y1 TMEM165 SLC11A2 LTBP1 TGFBR3 SMAD3 CD9 LDHB KDM5D CD36 GLOD4 VIM PTX3 SPINK1 CDK18 IMP3 IL4R INHBA TRMT11 GBP1
SFTPB PER1 BHLHE41 CCN3 FBN2 SRPX WSB1 PHYH LMO3 TNS3 MAT2B ASPH PDGFRL ERBB4 ENO2 TMEM185B EVI2A MCTP2 NDN CDC42EP3 KLF6 AHNAK2 GALE NIPSNAP2 KCNJ15
PTPRD GCA BCL2A1 RRAGA ARPP19 PLEKHJ1 ETS2 RIN2 SDR39U1 LRP2 BHLHE40 FLNB PTGIS AP2B1 ALCAM PCP4 THBS1 DPEP1 EREG SLC25A11 OPHN1 PDZRN3 MUC13 PLAT SLCO3A1
SINHCAF KHNYN ACKR3 CTSC MME IL1R1 HOPX CCKBR GSTM3 CYP4B1 COA3 PLN FBLN1 LSM6 VEGFC DIP2C GALNT11 MYRF SEC23A B4GAT1 HK2 VCAN CCL20 SLC2A3 RRS1
DPYSL3 POSTN TMEM63A CXADR LGR5 ERBB2 CXCL14 ACO1 SEMA6A SEPHS1 TREM1 NFE2L3 CDC25B CFLAR KRT18 SDC4 ALOX5 PDLIM4 GSTP1 FABP4 FLRT3 SOCS2 LRBA DDX60 OLFM4
AMDHD2 BCL2L2 TGIF1 PTGES COL14A1 DYNC1I2 WASHC4 IFI16 DLD DUOX2 MRPL17 ACSL1 ANXA3 PTGS2 RFC3 MAGEF1 NAMPT RGS1 NFKBIA F3 ARHGAP29 BCAT2 KLHDC2 PLIN1 GPC4
LRIG1 ANXA4 FST RAB38 MST1 HSPG2 IVNS1ABP FOSL2 REG1A CCND2 SCD5 ARMCX1 LIPG GSPT2 GPR171 ZBTB16 FAM162A CKB

Gene set: Piperlongumine
